Organism: Homo sapiens
Source: Harmonizome dataset LINCS L1000 CMAP Chemical Perturbation Consensus Signatures
Set type: small molecule perturbation
Association: gene-small molecule associations by differential expression of gene following small molecule perturbation
Measurement: gene expression by L1000 assay

Increased expression (30):
NFATC3, CD40, SKIC8, PLCXD1, AURKB, NIPBL, CLTA, SDHA, NVL, NFATC4, PLEKHM1, MIR600HG, CASP10, N4BP3, IREB2, HLA-DQB2, DFFA, SAA3P, MMP2, NCR3, ZNF750, TIMM17B, KIF11, FOCAD, IFNAR1,
USP18, SDHAP1, NIT1, DCAF10, ZNF117

Decreased expression (14):
PRRG1, FGF1, SACS, TFF1, KDSR, ASPA, NPAS3, TLL2, C3orf52, BRD2, KCNJ14, LYN, LHX6, CEP170

Gene list: OVE-208
